Organism: Homo sapiens
Source: CM4AI KOLF21J CRISPRi Gene Perturbation Atlas, Harmonizome

Up-regulated genes (266):
GBX2, TNFSF15, CALHM4, RAP2A, PSMA3, SLC26A7, PIGZ, ZBTB38, CRHR1, SNAPC3, SDE2, CBLIF, PAX5, FAM91A1, UGT2B7, CD69, OR5H1, SV2B, FIG4, SYCP1, SNRK, STX11, ACP1, F2R, OR10AG1,
NANS, LCK, MAP3K7CL, RAD21L1, INCENP, CD14, ENDOU, GLIS1, MAP1LC3C, KHDC1L, DRC11L, C8orf74, SPEM3, CCR3, SPATA3, PRTN3, BTNL3, STX16, POTEI, AMN, CFAP45, CLDN2, TGM6, TRPC5OS, PEAR1,
ACP4, MSANTD2, TYW2, ERP29, SPATA31C2, NMUR2, CD248, LMO1, RGSL1, ALDH3B1, ANGPTL6, MYOC, RSPH10B, FBXL16, UTP4, CCL25, BLVRA, GNG5B, MORC1, MYBPHL, CXCL2, LRRC8D, CABCOCO1, FOXG1, R3HDML,
IGIP, DCAF4L1, PPP2R3C, CPN2, MINAR2, CATSPERZ, KCNK3, ANKRD63, CRACR2A, SPA17, CHST5, PLA2G5, CFHR2, VPREB3, C6orf58, OXT, MYOM2, MUC19, EMP1, NELFCD, FCRLB, VWA3A, IZUMO1, WNT16, ZNF506,
BTK, HCRTR2, RTL9, CLEC4G, MYSM1, LILRB3, P2RY6, ARRDC5, TSKU, MOBP, ITGAD, IP6K3, GBP6, MPG, RGS8, OVGP1, DBX2, CREB3L3, PTH, KLHDC1, SPINK9, TBPL2, STAB1, TMEM218, QRFP,
AGXT2, LGALS14, IQCC, SP5, RIOK3, FBXO39, GDNF, HHEX, SETD1A, C15orf62, DRD5, SLC10A5, LKAAEAR1, ACOT2, PEX3, FABP1, CFAP276, ADAM18, SLC35G2, EPN3, ITGB3, BAMBI, TAL2, KRT80, AKR7A3,
OR52I2, KRABD1, APLP1, TMEM8B, DNAH10, DDN, CCNO, KRT222, TMPRSS11F, SLITRK6, NOXA1, NMUR1, SDR9C7, OR5H14, ZNF586, SIM2, PRG2, EXOC3L4, TDRD10, GNRHR, ARHGEF39, PDILT, GOLGA8N, PPEF1, MS4A5,
SOX18, OR4D9, ADAM7, SYCP2, NPPB, CCDC85C, SRPK3, ANKS4B, GJA10, IST1, H2AC13, MPP4, ABCA3, PGA5, PIK3CG, MARCOL, RAX, KCNT1, SNRNP35, LRRD1, OTUD6A, NEK7, CSAG1, CLEC17A, SYBU,
SST, ALCAM, TEX101, PCDHGA9, MAGEB3, FBXO47, UFM1, PIGL, TBX3, PLAAT2, OCM2, ACADL, EPPIN, GLRA3, SIGLECL1, VSIR, KCNA7, USP26, TUBB2B, TEX38, AKR7L, TMEM196, PF4V1, CD53, NDST4,
SIMC1, GDF7, NXPE1, POLR1F, ATOH7, ANKK1, RTKN, XPNPEP2, TSPYL6, UMODL1, AOC1, OR9Q1, SLC28A1, RDH8, C20orf144, DIPK2B, RGS11, RUFY4, BFAR, SIX2, CETP, ARR3, LPA, KHDRBS3, RORC,
ARMH2, DRG2, TMPRSS7, CLEC19A, CD27, MAP3K15, FPR1, PPBP, SIGLEC11, APOBEC3H, PLPBP, LAMP2, RAB39B, CEACAM5, ADAM20, UBQLNL

Silenced gene: ETFBKMT
